Organism: Homo sapiens
Source: Enrichr library LINCS L1000 Chem Pert
Set type: genes differentially expressed after treatment with a drug or compound
Resource: https://clue.io/

Up-regulated or higher (70):
- KLHL21 (kelch like family member 21)
- ZNF10 (zinc finger protein 10)
- ACP1 (acid phosphatase 1)
- DNTTIP2 (deoxynucleotidyltransferase terminal interacting protein 2)
- PRR5 (proline rich 5)
- ARID4B (AT-rich interaction domain 4B)
- IGF1R (insulin like growth factor 1 receptor)
- RPA2 (replication protein A2)
- C5 (complement C5)
- CLCNKB (chloride voltage-gated channel Kb)
- HS3ST1 (heparan sulfate-glucosamine 3-sulfotransferase 1)
- ALDH3A2 (aldehyde dehydrogenase 3 family member A2)
- EIF4B (eukaryotic translation initiation factor 4B)
- DDX4 (DEAD-box helicase 4)
- CENPC (centromere protein C)
- PMAIP1 (phorbol-12-myristate-13-acetate-induced protein 1)
- WASHC3 (WASH complex subunit 3)
- UBQLN2 (ubiquilin 2)
- NREP (neuronal regeneration related protein)
- ALG8 (ALG8 alpha-1,3-glucosyltransferase)
- NOLC1 (nucleolar and coiled-body phosphoprotein 1)
- DICER1 (dicer 1, ribonuclease III)
- ANGPT2 (angiopoietin 2)
- MVB12B (multivesicular body subunit 12B)
- FRS3 (fibroblast growth factor receptor substrate 3)
- CBX7 (chromobox 7)
- HSP90B1 (heat shock protein 90 beta family member 1)
- TMEM132A (transmembrane protein 132A)
- FBP2 (fructose-bisphosphatase 2)
- DVL1 (dishevelled segment polarity protein 1)
- UBE3B (ubiquitin protein ligase E3B)
- PTK2B (protein tyrosine kinase 2 beta)
- APEH (acylaminoacyl-peptide hydrolase)
- AAK1 (AP2 associated kinase 1)
- MBNL1 (muscleblind like splicing regulator 1)
- ATP6V0C (ATPase H+ transporting V0 subunit c)
- SNHG20 (small nucleolar RNA host gene 20)
- NRL (neural retina leucine zipper)
- LAMB4 (laminin subunit beta 4)
- SESN1 (sestrin 1)
- LDLRAP1 (low density lipoprotein receptor adaptor protein 1)
- ALDOB (aldolase, fructose-bisphosphate B)
- IGHM (immunoglobulin heavy constant mu)
- EML3 (EMAP like 3)
- COQ8A (coenzyme Q8A)
- ITGA2B (integrin subunit alpha 2b)
- PHGDH (phosphoglycerate dehydrogenase)
- EPN2 (epsin 2)
- KCNJ12 (potassium inwardly rectifying channel subfamily J member 12)
- GAR1 (GAR1 ribonucleoprotein)
- ALMS1 (ALMS1 centrosome and basal body associated protein)
- SYNGR3 (synaptogyrin 3)
- GINS4 (GINS complex subunit 4)
- AQP1 (aquaporin 1 (Colton blood group))
- AURKA (aurora kinase A)
- HNF4G (hepatocyte nuclear factor 4 gamma)
- ZNF586 (zinc finger protein 586)
- BRD3OS (BRD3 opposite strand)
- ASPN (asporin)
- ANXA2P1 (annexin A2 pseudogene 1)
- GOSR1 (golgi SNAP receptor complex member 1)
- CD4 (CD4 molecule)
- CCL25 (C-C motif chemokine ligand 25)
- HSPH1 (heat shock protein family H (Hsp110) member 1)
- FSCN1 (fascin actin-bundling protein 1)
- BSPRY (B-box and SPRY domain containing)
- CEP104 (centrosomal protein 104)
- ITGB2 (integrin subunit beta 2)
- APOBR (apolipoprotein B receptor)
- MELK (maternal embryonic leucine zipper kinase)

Down-regulated or lower (112):
- ADAM17 (ADAM metallopeptidase domain 17)
- ADAMTS13 (ADAM metallopeptidase with thrombospondin type 1 motif 13)
- ADO (2-aminoethanethiol dioxygenase)
- AFF1 (ALF transcription elongation factor 1)
- AIMP2 (aminoacyl tRNA synthetase complex interacting multifunctional protein 2)
- AKAP8L (A-kinase anchoring protein 8 like)
- ALDH7A1 (aldehyde dehydrogenase 7 family member A1)
- ALOX5AP (arachidonate 5-lipoxygenase activating protein)
- ANGPTL4 (angiopoietin like 4)
- APOA1 (apolipoprotein A1)
- ARFIP1 (ARF interacting protein 1)
- ASAP3 (ArfGAP with SH3 domain, ankyrin repeat and PH domain 3)
- ASB8 (ankyrin repeat and SOCS box containing 8)
- ATG4A (autophagy related 4A cysteine peptidase)
- ATP2B1 (ATPase plasma membrane Ca2+ transporting 1)
- ATP6V0E1 (ATPase H+ transporting V0 subunit e1)
- ATP8B2 (ATPase phospholipid transporting 8B2)
- ATP9A (ATPase phospholipid transporting 9A)
- BBS10 (Bardet-Biedl syndrome 10)
- BBS4 (Bardet-Biedl syndrome 4)
- BCLAF1 (BCL2 associated transcription factor 1)
- BLCAP (BLCAP apoptosis inducing factor)
- BMP3 (bone morphogenetic protein 3)
- CADM4 (cell adhesion molecule 4)
- CAND2 (cullin associated and neddylation dissociated 2 (putative))
- CCDC40 (coiled-coil domain 40 molecular ruler complex subunit)
- CCDC91 (coiled-coil domain containing 91)
- CCL8 (C-C motif chemokine ligand 8)
- CCZ1 (CCZ1 vacuolar protein trafficking and biogenesis associated)
- CD164 (CD164 molecule)
- CD33 (CD33 molecule)
- CD7 (CD7 molecule)
- CDC14B (cell division cycle 14B)
- CDH6 (cadherin 6)
- CGREF1 (cell growth regulator with EF-hand domain 1)
- CHERP (calcium homeostasis endoplasmic reticulum protein)
- CHIC2 (cysteine rich hydrophobic domain 2)
- CHRNG (cholinergic receptor nicotinic gamma subunit)
- CIAPIN1 (cytokine induced apoptosis inhibitor 1)
- CLEC4A (C-type lectin domain family 4 member A)
- CMA1 (chymase 1)
- CNOT3 (CCR4-NOT transcription complex subunit 3)
- CNOT8 (CCR4-NOT transcription complex subunit 8)
- COL9A3 (collagen type IX alpha 3 chain)
- COPZ1 (coat protein complex I subunit zeta 1)
- CPNE3 (copine 3)
- CRYZ (crystallin zeta)
- CSF2RA (colony stimulating factor 2 receptor subunit alpha)
- CSNK2A1 (casein kinase 2 alpha 1)
- CSPG4 (chondroitin sulfate proteoglycan 4)
- CTDSPL (CTD small phosphatase like)
- CTSS (cathepsin S)
- DAPK1 (death associated protein kinase 1)
- DECR2 (2,4-dienoyl-CoA reductase 2)
- DENR (density regulated re-initiation and release factor)
- DNAH3 (dynein axonemal heavy chain 3)
- DNASE1L1 (deoxyribonuclease 1 like 1)
- DRD1 (dopamine receptor D1)
- DSG2 (desmoglein 2)
- EBP (EBP cholestenol delta-isomerase)
- EID1 (EP300 interacting inhibitor of differentiation 1)
- ELOC (elongin C)
- ENDOD1 (endonuclease domain containing 1)
- FPR2 (formyl peptide receptor 2)
- GAL (galanin and GMAP prepropeptide)
- GNG13 (G protein subunit gamma 13)
- HAT1 (histone acetyltransferase 1)
- HES2 (hes family bHLH transcription factor 2)
- HOXC10 (homeobox C10)
- IDH3A (isocitrate dehydrogenase (NAD(+)) 3 catalytic subunit alpha)
- IFI44L (interferon induced protein 44 like)
- IFNGR1 (interferon gamma receptor 1)
- IFT122 (intraflagellar transport 122)
- IGF2R (insulin like growth factor 2 receptor)
- IGFBP1 (insulin like growth factor binding protein 1)
- IKBKB (inhibitor of nuclear factor kappa B kinase subunit beta)
- IKBKE (inhibitor of nuclear factor kappa B kinase subunit epsilon)
- IKZF4 (IKAROS family zinc finger 4)
- IL1R1 (interleukin 1 receptor type 1)
- ITGBL1 (integrin subunit beta like 1)
- KDM5A (lysine demethylase 5A)
- KLK3 (kallikrein related peptidase 3)
- LAMB4 (laminin subunit beta 4)
- MEAK7 (MTOR associated protein MEAK7)
- MFSD1 (major facilitator superfamily domain containing 1)
- MISP (mitotic spindle positioning)
- NAV2 (neuron navigator 2)
- NCKAP1 (NCK associated protein 1)
- NOX1 (NADPH oxidase 1)
- NPHS1 (NPHS1 adhesion molecule, nephrin)
- NPHS2 (NPHS2 stomatin family member, podocin)
- NRF1 (nuclear respiratory factor 1)
- NRSN2 (neurensin 2)
- NRTN (neurturin)
- OPRM1 (opioid receptor mu 1)
- P2RY14 (purinergic receptor P2Y14)
- P2RY2 (purinergic receptor P2Y2)
- PCCB (propionyl-CoA carboxylase subunit beta)
- PDE4DIP (phosphodiesterase 4D interacting protein)
- PHC1 (polyhomeotic homolog 1)
- PIK3R3 (phosphoinositide-3-kinase regulatory subunit 3)
- POP4 (POP4 ribonuclease P/MRP subunit)
- PPP1CA (protein phosphatase 1 catalytic subunit alpha)
- RAB27A (RAB27A, member RAS oncogene family)
- RASGRF1 (Ras protein specific guanine nucleotide releasing factor 1)
- RBCK1 (RANBP2-type and C3HC4-type zinc finger containing 1)
- SHC1 (SHC adaptor protein 1)
- SLC26A1 (solute carrier family 26 member 1)
- TCF12 (transcription factor 12)
- TESK1 (testis associated actin remodelling kinase 1)
- TMEM94 (transmembrane protein 94)
- TMT1A (thiol methyltransferase 1A)

Set: CPC015 SKB 24H-fenretinide-10.0
